# Captopril_SNU-1

Organism: Homo sapiens
Source: Harmonizome dataset Tahoe Therapeutics Tahoe 100M Perturbation Atlas
Set type: drug perturbation
Association: gene-drug perturbation associations by differential expression of gene following drug perturbation
Measurement: gene expression by RNA-seq

Captopril perturbation in SNU-1 cell line (Tahoe Therapeutics)

Increased expression (100):
NFAT5, PDE4D, ITGB1, VCL, ZNF292, NAMPT, TXNIP, ERO1A, FLNB, SERPINB1, MINDY2, SQSTM1, B2M, PKM, EGFR, ZNF608, ARL4C, NCKAP1, PYGB, PRELID2, BNIP3, TMSB4X, TJP1, S100A6, RPS2,
RPL12, HSPA8, BTAF1, NCEH1, ECT2, NUP58, PDGFC, RNF145, RPL26, PTMA, MAP3K2, HSP90AA1, EIF3H, EML4, MACROD2, ARRDC3, RHOA, CCND1, MAP3K14, RBM25, ZNF217, RPL17-C18orf32, CD55, MT2A, PFN1,
YWHAZ, DAPK3, PNRC1, RPL18, TXNRD1, TMEM65, S100A10, MXI1, SLC2A13, IFI16, WAC, HILPDA, NUP54, BCKDHB, RPL23, PLK2, STAT1, RPS6, SERINC1, YEATS2, ZBTB20, ANXA3, HMGA1, ELF2, PRPF38B,
NFKBIA, TNRC6B, SMNDC1, RPS12, KLF3, ERC2, NBAS, TNPO3, RPL36, PHC3, MEF2A, RAB27B, NQO1, RPS8, MNAT1, HIF1A, TNFRSF11B, S100A9, RPL32, ZFR, ID3, DSCAM, JAK2, SPRY2, KMT2E

Decreased expression (100):
RBMS3, PDE4B, FOXP1, CPED1, B3GALT1, HSP90B1, MTHFD1L, ENOX1, DLG1, INPP4B, ENO2, NFIA, EEF2, NBEA, EFNA5, CAMKMT, SCD, ANKRD11, EPS8, BMP10, LPP, HSPA5, CUX1, EVI5, AGAP1,
ANKRD17, SBF2, PTPRG, FNDC3B, CACNB4, MSI2, CRIM1, SSBP2, TTC28, ZCCHC7, GPHN, SLC1A3, GLI3, PABPC1, PDE7B, TCF12, NEBL, NAV2, ELOVL5, ACACA, EXOC6B, DPYD, CENPF, DOCK3, CITED2,
DIAPH3, ARID1B, SLC38A2, PATJ, HDLBP, DDX17, NOP58, IGF1R, N4BP2L2, GNPDA1, IARS1, DENND1A, RPL35A, PLXNA1, KPNB1, ACTG1, RERE, EBNA1BP2, ATXN2, NPAS2, PARD3, SEMA3A, TMEM135, SOX6, SHC1,
SCMH1, SRRM2, TCF7L2, EHBP1, GPATCH8, HNRNPA1, NT5C2, RPL34, YWHAE, CANX, ZMYND8, CHD7, ZNF407, MORF4L2, SEPTIN9, EHMT1, PLCE1, ZNF609, NF1, ARIH1, TOMM20, PUM3, NOP56, FBXW7, HERC4
